# CPC006 NCIH508 6H-bms-754807-10.0

Organism: Homo sapiens
Source: Enrichr library LINCS L1000 Chem Pert
Set type: genes differentially expressed after treatment with a drug or compound
Resource: https://clue.io/

Up-regulated or higher (77):
CLU ASAP2 KIF22 ETFDH CRHR2 CEP85 FGA GNL3L XYLB XBP1 ACSF2 CAPZA2 FAM50A OGT ZNF862 TPI1 CACNG4 ADH5 MIA2 CARMIL1 ARHGAP19 PRG4 RABGAP1 NEMP1 COL4A3
NOX4 CDK1 TRIM3 ADCK2 WSB1 ENSA SH3BP5 AMDHD2 CA14 ARHGAP28 ARL2BP IGHM PSMA7 AHNAK FOSL1 ATXN2L PTPN6 ZNF83 PPP6R1 ARID5B KDM4A CADM4 CLTB ADCYAP1R1 DVL2
CLN8 DNAI2 GM2A MLX ZNF821 CACNG5 ADARB1 CCSER2 HAVCR1 MMP1 DTNA CEP72 DECR2 TCF12 HNRNPM CHCHD7 PKP1 RNF34 GABRA4 WFDC8 ADD3 HOXA11 SEC63 NOL7 NRG1
CEP68 NRXN2

Down-regulated or lower (151):
ABCC6, ABR, ACAT2, ADAM17, ADAM5, ADAMTS9, ADAMTSL3, ADCY9, ADM, ADRB2, ADSL, ADSS2, AGPAT1, AKR1C1, ALAD, ALOX15, ALOX5AP, AMIGO2, AMPH, ANK1, ANXA11, AP3S2, APOE, APOOL, ARF4,
ARHGEF18, ARSD, ASIC2, ATP2B2, ATP6V0E1, AVEN, B4GALT1, BACE2, BCLAF1, BHLHE40, BLVRA, BRCA1, BRD3OS, BSPRY, BTBD3, BZW1, C2CD2, C6orf62, CACNB1, CADM3, CAMLG, CASP3, CASP7, CCDC81, CD163,
CD164, CD24, CDH6, CEBPZ, CEP83, CLCN7, CNGB3, COASY, COPS7B, COPS8, CREBZF, CXCL5, CYB5B, DBP, DCAF7, DDB2, DDT, DDX27, DECR1, DGCR6L, DGCR8, DLEC1, DLG3, DSG2, DUSP3,
DUSP4, E2F2, EFCAB11, ELAVL1, EP400, EPAS1, ESR1, ETF1, EXOC6B, FBXW10B, FKBP15, FKBP1A, FRY, FSCN1, FUS, GABRG2, GALC, GALK1, GAS8-AS1, GATA3, GDF10, GFER, GFI1B, GGNBP2, GNAS,
GYPA, HADHB, HEXIM1, HMBS, HMGCR, HSPA1A, IFNA2, IGF1R, IKBKE, IL15, INPP1, ITGA2, JADE2, KHDC4, LAMA3, LDAH, LHFPL6, LSR, MAP4K5, MAPKAPK5, MAU2, MICALL1, MNAT1, MRPS2, NAXD,
NFE2L2, NPBWR2, NPRL2, NRSN2, PAK6, PIN1, PLA2G4A, PMP22, PROM1, PSME2, PYGL, RARB, RNH1, RXYLT1, SEC22B, SGF29, TEAD3, TMEM132A, TMEM258, TOMM70, TPD52L2, TSPAN4, TSPAN6, TXNL4B, USP1,
ZNF586
